GSE213632_3_v_5_acod1_mouse
Mus musculus (genes given as human orthologs), Harmonizome dataset RummaGEO Gene Perturbation Signatures

iwat wt nd strain c57bl/6n normal chow diet time 16 weeks sex male vs iwat ko hfd strain c57bl/6n acod1 / high fat diet time weeks sex male (RummaGEO, )

Study: GSE213632
Link: https://rummageo.com/term-search?q=GSE213632
Set type: gene perturbation
Association: gene-gene perturbation associations by differential expression of genes across RNA-seq samples from NCBI GEO
Measurement: gene expression by RNA-seq

Increased expression (332):
AADAC, ABHD14A, ACAA1, ACP1, ACSM1, ACTN4, ACVR2B, ADH1C, AFAP1, AFDN, AFM, AGAP1, AGMAT, AGXT, AHSG, AKT1S1, ALG8, ALG9, AMBP, ANAPC16, ANG, ANK2, ANKS4B, ANXA4, ANXA7,
AP1S1, AP3M1, APBB2, APCS, APLNR, APOA1, APOA2, APOA5, APOB, APOC4, ARHGAP18, ARHGAP32, ARPP19, ASPDH, BABAM2, BAD, BET1, BFSP1, BLCAP, BORCS7, BPIFB6, C1D, C1QTNF5, C8B, CA5A,
CALM1, CAMK1, CANT1, CAPNS1, CBR3, CCDC183, CCDC28B, CCND2, CD248, CD81, CDC42EP5, CEBPE, CENPX, CEP15, CES3, CGREF1, CHMP2A, CIBAR1, CLEC4F, CMBL, COL1A1, COMMD1, COMMD9, COX4I2, CPB2,
CPN1, CRTAP, CTBP2, CTNNBIP1, CTSK, CYP19A1, CYTH2, DCTN2, DCXR, DDAH2, DDX49, DEPTOR, DHFR, DHRS3, DIO1, DMGDH, DNAJB14, DNM3, DPAGT1, DYNC1I2, DYNLL1, E2F1, EBPL, ECD, EDEM2,
EFNA5, EIF2S2, ELMO3, ELOC, EMC9, ERI3, EVA1B, F10, F13A1, F13B, FABP2, FAM135A, FAM20C, FAM217B, FAT4, FCRL2, FETUB, FGA, FKBP10, FSTL1, G0S2, G6PC3, GABRB3, GAMT, GC,
GCLM, GEMIN6, GGACT, GHRH, GJB1, GLTP, GMPPA, GNG11, GOLGA7B, GORASP1, GPR180, GPR39, GPX7, GRTP1, GSS, GSTT1, GSTZ1, H2AC19, H3C13, HACD1, HEBP1, HGD, HIPK2, HMGN2, HMGN3,
HNF4A, HPX, HRG, HSD17B2, HSD17B6, HYCC1, HYKK, IAH1, IDO2, IGF1, ITGB1BP1, JADE1, KCNK2, KCTD16, KDELR3, KNG1, LAMTOR5, LANCL2, LAPTM4A, LECT2, LGALS1, LGALS3, LIN7B, LMO4, LOXL1,
LPL, LPP, LRG1, LRRC9, LTBR, LTC4S, LURAP1L, LXN, MALSU1, MAP1LC3A, MAP2K3, MAPK3, MAT1A, MBL2, MC2R, MFNG, MGLL, MICAL3, MPV17L2, MRPL33, MRPL54, MRPS6, MYADM, MYCBP, MYL6,
NAGK, NDFIP1, NDN, NEDD8, NNMT, NREP, NTM, NTMT1, NUTF2, OAT, OLFM1, ORM1, OTUB1, PAQR4, PBX1, PCDHB15, PCDHGC4, PDGFA, PEBP4, PEF1, PFDN1, PHACTR1, PHLDA3, PIGP, PIGR,
PLAC9, PLP2, PLPP2, PLPPR4, PMEPA1, PMP22, PPP1R2, PPP1R3E, PRDX4, PRDX5, PRELID2, PROC, PRODH2, PRSS36, PSMA4, PTGER3, PTGR1, PTOV1, PUSL1, RAB11A, RAB13, RADX, RAMP2, RBMS3, RCBTB2,
REX1BD, RGS7BP, RHEB, RHOC, RHOD, RNF214, RYK, S100A10, S100A11, S100A6, SELENOM, SELENON, SERF1B, SERPINF2, SERPINH1, SGPP2, SH3YL1, SIN3B, SLC17A3, SLC18A1, SLC1A5, SLC22A3, SLC22A7, SLC26A1, SLC35B2,
SLC39A8, SMAP1, SMIM30, SMIM36, SNAPIN, SNCG, SOX7, SRP9, SSC4D, STAMBP, STMP1, SUMF2, SUPT3H, TAGLN2, TANC2, TAX1BP3, TBCB, TCEAL8, TCEAL9, TEKT2, TFPI2, TM4SF4, TMED3, TMED5, TMEM126A,
TMEM160, TMEM165, TMEM17, TMEM205, TMEM216, TMEM86A, TNFAIP1, TNIP3, TPMT, TPPP3, TRABD2B, TRIP4, TSPAN6, TTC28, TTC3, TUBA1A, TUBA1B, TUBB6, TXNDC17, TXNL1, U2AF1L4, UBXN8, UCHL1, UNC119, URAD,
VANGL1, VAPA, VKORC1, WDR62, YWHAH, ZNF354A, ZNF704

Decreased expression (799):
ABCA7 ABHD16B ABTB2 ACAP1 ACHE ACIN1 ACSS1 ACTRT3 ADAM19 ADAMDEC1 ADAMTS13 ADAMTS19 ADCY7 ADD3 ADGRG3 AFF3 AFP AGAP2 AICDA AIM2 AJM1 AKAP5 AKNA ANKRD33B ANKS3
ANO7 ANP32E APBB1IP APOBEC3H AQP3 ARAP1 ARC ARHGAP15 ARHGAP17 ARHGAP30 ARHGAP36 ARHGAP4 ARHGAP45 ARHGAP9 ARHGDIB ARHGEF1 ARID5A ARL4C ARL5C ARMC7 ATCAY ATG16L2 ATXN2L AVPR2 B3GALT5
B3GNT5 B3GNT8 B4GALT5 BANK1 BCL11B BCL2L11 BCL3 BCL7A BCOR BICRA BIN1 BIRC2 BLK BLNK BPIFB2 BPIFB3 BST1 BTBD16 BTG1 BTK BTLA BTNL2 BUD13 C12orf60 C16orf54
C16orf96 C19orf38 C3orf80 CABLES2 CACNA1B CACNA1I CACNB3 CACTIN CAMK4 CARD11 CARD6 CARMIL2 CARNS1 CBFA2T3 CBFB CBLL1 CBX7 CCAR2 CCDC146 CCDC38 CCDC69 CCDC88B CCDC88C CCDC9 CCL19
CCL21 CCL22 CCR7 CCR8 CCR9 CD180 CD19 CD2 CD207 CD22 CD244 CD247 CD27 CD28 CD2BP2 CD37 CD3D CD3E CD3G CD4 CD40 CD40LG CD48 CD5 CD52
CD53 CD6 CD7 CD72 CD79A CD79B CD82 CD84 CD86 CD8A CD8B CDC42SE2 CDH22 CDHR1 CDK19 CDKN1B CDT1 CEACAM16 CEP63 CERK CFAP276 CHAMP1 CHD3 CHKA CHST2
CHST3 CHST4 CHTOP CIITA CLEC4E CLN6 CLNK CLU CNN2 CNOT3 CNP CNTROB COCH COL9A2 COLQ CORO1A COTL1 CPM CPSF6 CPSF7 CR2 CREG2 CRIP3 CRLF3 CTCF
CTLA4 CTSE CTSS CUZD1 CXCL13 CXCL16 CXCR5 CXCR6 CYB561A3 CYBC1 CYFIP2 CYRIB CYTH4 CYTIP D2HGDH DAB1 DAPL1 DDX25 DDX43 DDX5 DENND1C DENND3 DENND4B DENND6B DGKA
DHRS2 DHX30 DIP2B DKKL1 DLEU7 DLGAP3 DNAH6 DNASE1L3 DNTT DOCK2 DOK3 DPF2 DSCAML1 DTX1 DUS4L DUSP7 E2F2 E2F4 EBI3 EDRF1 EED EIF4B ELF4 ELMO1 EMID1
ENTREP3 EOMES EPS15L1 EPSTI1 ERO1B ESCO1 ETS1 EVI2B EVL FAM111A FAM180A FAM240A FAM3D FAM53A FAM78A FASLG FBRS FCER2 FCHO1 FCHSD2 FCMR FCRLA FERMT3 FFAR1 FFAR3
FGD3 FGR FIBCD1 FIP1L1 FLVCR1 FMNL1 FMNL3 FNDC9 FOXJ1 FOXJ2 FOXP3 FSCN1 FUT4 FXYD1 FXYD5 FYB1 FYN GAD1 GALNT12 GALNT6 GAPT GARIN3 GDF11 GFI1 GGA3
GGTA1 GIMAP1 GIMAP4 GIMAP8 GLIPR1 GLIPR2 GMFG GMIP GPR132 GPR162 GPR174 GPR18 GPR183 GPRIN2 GPSM3 GRAMD1A GRAP2 GREM1 GRIN2C GRIPAP1 GRK2 GRM6 GSDMD GTF2A1 GTPBP1
GTPBP2 GZMH HAP1 HCLS1 HCRTR2 HCST HEATR4 HEATR9 HELZ2 HES5 HHEX HLA-DMA HLA-DMB HLA-DOA HLA-DOB HMGCLL1 HNRNPA2B1 HNRNPD HNRNPF HNRNPM HNRNPU HRH2 HSF1 HSH2D HVCN1
ICAM1 ICAM5 ICOS ICOSLG IER5 IGLL1 IGSF23 IKBKB IKZF1 IKZF3 IL10RA IL12A IL16 IL17RA IL2 IL21R IL27RA IL2RG IL4R IL7R IL9R ILDR1 ILF3 ING5 INPP4B
INPP5D INSM1 IPCEF1 IRAG2 IRF5 IRF8 ITGA4 ITGAL ITGB2 ITGB3 ITGB7 ITK ITPR3 ITPRIP ITSN2 IZUMO1R JAK3 JAKMIP1 JAML KASH5 KBTBD11 KCNA3 KCNAB2 KCNG1 KCNG3
KCNG4 KCNJ1 KCNMB4 KCNN4 KDM6A KHSRP KIF21B KLHL14 KLHL6 KLK8 KMT2D KRI1 KRR1 LAMP3 LAPTM5 LAT LAX1 LBH LBHD2 LBR LCK LCP1 LCP2 LEF1 LENG8
LFNG LIMD2 LMO2 LOC728392 LPCAT1 LPCAT2 LPXN LRP8 LRRC24 LRRC43 LRRK1 LRTM2 LRTM3 LSP1 LTB LY86 LY9 LYL1 LYN MADD MANEAL MAP3K1 MAP3K14 MAP4K1 MAP4K2
MARCHF1 MARCHF4 MARCO MARS2 MAST3 MCHR1 MCOLN3 MCTP2 MDC1 MED13L MEF2B MEF2C MEPCE MICAL1 MIGA1 MLLT6 MMP7 MRTFA MS4A2 MSL2 MTA2 MTHFD1L MYB MYH13 MYO1G
NANOS1 NAPSA NASP NBEAL2 NCCRP1 NCF1 NCF2 NCF4 NCKAP1L NCKAP5L NETO1 NEURL3 NEUROD4 NFATC2 NFATC2IP NFKB1 NFKB2 NFKBID NFX1 NIBAN3 NLRC3 NLRC5 NLRP10 NOB1 NOP53
NPAS1 NR4A3 NRROS NSG2 NT5E NUDT17 NUP210 NXPE3 P2RY13 PACSIN1 PANX1 PARP1 PARVG PAX5 PAXIP1 PCDH15 PCDHA6 PCID2 PCP4 PDCD7 PGAP6 PGLYRP1 PHF12 PHLDB3 PIK3C2B
PIK3CD PIK3CG PIK3R5 PIM1 PIP4K2A PLCB2 PLEK PLPPR1 PLXNC1 PMAIP1 PNMA8B POLD1 POLG POM121C POU2AF1 POU2F1 POU2F2 PPM1K PPP1R16B PPP1R9B PPP3CC PREX1 PRG3 PRKCD PRKCQ
PRKD2 PROSER1 PRP4K PRR5L PSD4 PSIP1 PSTPIP1 PTGER2 PTP4A3 PTPN2 PTPN6 PTPN7 PTPRC PTPRCAP PVRIG PXK RAB19 RAB27A RAB37 RAC2 RALGPS2 RASA4 RASAL1 RASAL3 RASGEF1B
RASGRP1 RASGRP2 RASGRP3 RASSF2 RASSF5 RAVER1 RBM27 RBM38 RBM43 RBM6 RBPJL RCC2 RCSD1 RDM1 REL RELB RELT REXO1 RFTN1 RFX1 RFX3 RFX4 RGR RGS13 RGS14
RHEBL1 RHOF RINL RIPOR2 RMI2 RNASE6 RNF115 RNF157 RNF44 RNPS1 RPS6KA1 RTN4R RUBCNL RUNX3 S1PR4 SAMD3 SAMHD1 SART3 SASH3 SATB1 SCAF4 SCML4 SELL SELPLG SEMA4A
SEMA4D SEPTIN1 SEPTIN6 SERPINI1 SESN1 SF3B3 SFI1 SH2B1 SH2D2A SH3BP1 SH3BP2 SH3GL3 SHISA3 SHISA5 SHISA8 SHKBP1 SIAH3 SIDT1 SIGIRR SIGLEC1 SINHCAF SIPA1 SIRT1 SKAP1 SLA
SLA2 SLAIN1 SLAMF6 SLC12A7 SLC15A4 SLC25A29 SLC25A37 SLC2A3 SLC37A1 SLC38A1 SLC43A2 SLC44A2 SLC4A8 SLC7A11 SLC9A8 SLCO1C1 SLCO5A1 SMAD7 SMAP2 SMARCD1 SMARCD2 SMC4 SNN SNX20 SNX30
SNX5 SOCS3 SORL1 SP100 SPATA31F1 SPIB SRGAP3 SRPK3 SRRM1 SRRT SRSF1 SRSF5 SRSF6 SRSF7 ST3GAL1 ST6GAL1 ST8SIA1 STAC2 STAP1 STAT4 STING1 STK10 STK11IP STK17B SUSD6
SWAP70 SYK TAGAP TAP1 TAP2 TAPBPL TBC1D1 TBC1D10C TBC1D30 TBL1XR1 TCF7 TCOF1 TCP11L2 TEKTIP1 TENT5C TERB1 TERF2 TESC TESPA1 TICAM1 TIGIT TIMM21 TLE4 TLR1 TLR7
TMC8 TMEM108 TMEM121B TMEM123 TMEM131L TMEM150C TMEM151B TMEM156 TMEM221 TMEM229B TMIE TNFRSF13B TNFRSF13C TNFRSF9 TNFSF11 TNFSF8 TNIK TOR4A TOX2 TP53INP1 TRAF1 TRAF3IP3 TRAF5 TREML2 TRIB2
TRIM11 TRIM26 TRIM59 TRIM7 TRMT2A TRPM2 TRPV2 TSPAN10 TSPAN32 TSSK6 TTC6 TUT4 TWF2 U2AF2 UBAC2 UBASH3B UBXN11 UCKL1 UGCG ULK3 UNC13D UNC5CL UNC80 UNC93B1 UNKL
UPF1 URB1 USB1 USP11 USP36 UTP14A VAMP1 VAMP2 VARS1 VASP VAV1 VPREB3 VPS37B VSIG10 WAS WDFY4 WDR43 WDR76 WHRN WIPF1 WRNIP1 XRCC6 XYLT1 YJU2 YTHDC1
ZAP70 ZBTB2 ZC3H12D ZC3HAV1 ZCCHC12 ZCCHC8 ZDHHC18 ZER1 ZFP36L1 ZMIZ2 ZMYM3 ZNF217 ZNF296 ZNF318 ZNF319 ZNF446 ZNF710 ZNF740 ZNF830 ZNF831 ZNRF1 ZP1 ZSCAN2 ZSCAN22
